Organism: Homo sapiens
Source: Enrichr library LINCS L1000 Chem Pert
Set type: genes differentially expressed after treatment with a drug or compound
Resource: https://clue.io/

Up-regulated or higher (70):
- ABCA1 (ATP binding cassette subfamily A member 1)
- ADA (adenosine deaminase)
- ADH5 (alcohol dehydrogenase 5 (class III), chi polypeptide)
- ALDOB (aldolase, fructose-bisphosphate B)
- ALG12 (ALG12 alpha-1,6-mannosyltransferase)
- AMT (aminomethyltransferase)
- AMZ2 (archaelysin family metallopeptidase 2)
- ANKRA2 (ankyrin repeat family A member 2)
- ANKRD12 (ankyrin repeat domain 12)
- APBB2 (amyloid beta precursor protein binding family B member 2)
- APOE (apolipoprotein E)
- ASRGL1 (asparaginase and isoaspartyl peptidase 1)
- BARD1 (BRCA1 associated RING domain 1)
- BCAT2 (branched chain amino acid transaminase 2)
- BLCAP (BLCAP apoptosis inducing factor)
- BNC2 (basonuclin zinc finger protein 2)
- CASKIN2 (CASK interacting protein 2)
- CCDC144A (coiled-coil domain containing 144A)
- CD47 (CD47 molecule)
- CD81 (CD81 molecule)
- CDC40 (cell division cycle 40)
- CDHR1 (cadherin related family member 1)
- CELF2 (CUGBP Elav-like family member 2)
- CHN2 (chimerin 2)
- CLN3 (CLN3 lysosomal/endosomal transmembrane protein, battenin)
- CREBL2 (cAMP responsive element binding protein like 2)
- CRTC3 (CREB regulated transcription coactivator 3)
- CRY2 (cryptochrome circadian regulator 2)
- CUL4B (cullin 4B)
- CYP2J2 (cytochrome P450 family 2 subfamily J member 2)
- DEXI (Dexi homolog)
- DTL (denticleless E3 ubiquitin protein ligase adapter)
- DYNLT1 (dynein light chain Tctex-type 1)
- EP300 (EP300 lysine acetyltransferase)
- ERGIC3 (ERGIC and golgi 3)
- ERLIN1 (ER lipid raft associated 1)
- GADD45B (growth arrest and DNA damage inducible beta)
- GHR (growth hormone receptor)
- GRN (granulin precursor)
- GSDME (gasdermin E)
- IFT122 (intraflagellar transport 122)
- INVS (inversin)
- ITGA2 (integrin subunit alpha 2)
- KCND3 (potassium voltage-gated channel subfamily D member 3)
- LOC100170939
- LOC389906
- MAPKBP1 (mitogen-activated protein kinase binding protein 1)
- MBNL2 (muscleblind like splicing regulator 2)
- METTL4 (methyltransferase 4, N6-adenosine)
- MISP (mitotic spindle positioning)
- NOC2L (NOC2 like nucleolar associated transcriptional repressor)
- PCCB (propionyl-CoA carboxylase subunit beta)
- PKP3 (plakophilin 3)
- PMM2 (phosphomannomutase 2)
- PROS1 (protein S)
- PRPF18 (pre-mRNA processing factor 18)
- PTK2B (protein tyrosine kinase 2 beta)
- RAD50 (RAD50 double strand break repair protein)
- RNF34 (ring finger protein 34)
- RNMT (RNA guanine-7 methyltransferase)
- RPAP1 (RNA polymerase II associated protein 1)
- SH3BP5 (SH3 domain binding protein 5)
- SYNGR3 (synaptogyrin 3)
- TAF1A (TATA-box binding protein associated factor, RNA polymerase I subunit A)
- TANK (TRAF family member associated NFKB activator)
- TLCD3A (TLC domain containing 3A)
- TMEM258 (transmembrane protein 258)
- UBQLN2 (ubiquilin 2)
- USP14 (ubiquitin specific peptidase 14)
- UTP25 (UTP25 small subunit processome component)

Down-regulated or lower (38):
ACOX1 CPNE3 LBR BCL6 EID1 ACRV1 ABCD1 ALDH6A1 CALU KLF3-AS1 PKIG CAPN3 ANO10 CES3 MPP3 NPY KIFBP IRF5 GTF2E2 TACC2 SATB1 ADAMTS7 MAPK9 ADAM5 DUSP3
TAX1BP1 EHD2 ANKRD26 AASDHPPT ELAVL4 PPIA ACTB MYL9 APBB2 EPB41L1 LSR BCAT1 PAK4

Set: CPC006 MCF7 24H-isoliquiritigenin-10.0
